Organism: Homo sapiens
Source: Harmonizome dataset LINCS L1000 CMAP CRISPR Knockout Consensus Signatures
Set type: gene perturbation
Association: gene-gene associations by differential expression of gene A following perturbation of gene B
Measurement: gene expression by L1000 assay

Increased expression (250):
MEF2C, CCN2, IGFBP2, FRS2, RHOB, ADI1, MSLN, YWHAH, MUC5B, CD99, LEF1, ACTB, MCOLN1, CP, GOLM1, CHST15, SKP2, TCTA, LMNB1, LPP, PEG10, GAB2, CLU, CPT1A, GLUL,
RAB8A, NMU, RNH1, SCNN1A, KIF20A, MTUS1, CEBPA, SIRT3, HNRNPA0, SYNE3, TLE1, GPC3, REEP1, KRT14, IFITM3, SMTN, GSTA4, SERTAD2, FUS, CRK, BAX, APOA1, LAMP1, PNMA1, SLIT2,
MXRA7, FRZB, IFITM2, TCF4, GABRE, SUB1, SC5D, CD93, SNX7, ELP1, LGALS13, TMEM14A, TCF7L2, NKX3-1, FGFR1, ERG, ENOPH1, RAD23B, BCAT1, TNFRSF21, CDC20, CFB, LAPTM5, BCL6, HSPA4L,
PCP4, CD200, U2AF1, ARHGEF3, HMGCS1, PCOLCE2, FERMT2, HNRNPD, ZMIZ1, DLST, MYB, ZKSCAN1, FAM171A1, CRABP2, MDM2, SOX9, STK38L, A2M, LRP5, APOD, TUBB2A, GALNT6, PRPF19, ZW10, AHCYL1,
CDK9, NEFM, TYMS, WFDC2, SERPINF1, GRK2, CYP1A1, MUC16, IL27RA, SMCO4, CNN3, GSTP1, ELN, ZHX2, BGN, DLK1, NTRK2, NPTX2, EIF4G1, CH25H, VPS28, MSX1, CHPT1, HNRNPM, SMC1A,
CHD7, SCRG1, CNN1, ID3, HNRNPA1, GANAB, RRM2, UBXN7, MMP2, HIRA, KCTD12, AFP, KCNMB1, ACTC1, APOB, FCGRT, YEATS4, NFIB, MN1, SIX1, PRPF31, PCSK6, ZMAT3, PXDN, ST6GAL1,
ORM1, TMEM259, HNRNPA2B1, HHEX, NREP, YBX3, SERPINB9, EPHB3, CD9, LAMB3, UBE2S, PLXND1, CBX1, MAOB, RYBP, ZYX, GAS1, NDRG1, KLF2, SLC25A32, HLA-B, RUNX1, HIP1, ZNF706, KIF14,
GSN, ITGA6, NEFH, SRSF5, KRT15, NDC80, PTPRE, OXA1L, ODAM, RPIA, FXYD6, MEX3D, ITIH3, GLTP, TBL1X, PGGHG, CTR9, ARG2, STAT3, TMSB15A, SLPI, UBE3C, DNTT, OLFM4, MICAL3,
ALAS1, TUBB4B, KIF2C, EIF2S3, TAGLN, FNBP1, TSPAN7, SLC17A9, CPSF6, MAGED2, ABHD3, TMEM131, AGT, RELB, BHMT2, SLC7A6, AURKB, PI3, RIMS3, SERPINA1, APH1A, P2RX1, RPS6KA3, MFAP4, COL6A2,
APOA2, DGAT1, CHTOP, PAXIP1, SYNM, RBM38, ACVR1B, MYBL2, NCAPD2, MAP3K6, NASP, RASL12, ASMTL, HP, KMT2A, CD81, AP2A2, UBR5, KANK2, ALB, CHKB, KAT6A, ACTG2, FLNA, ADORA2B

Decreased expression (250):
NFKBIE, EREG, TFPI2, AMIGO2, SLC1A1, HOPX, FABP4, BTF3P11, IARS2, GNG11, ANXA10, NEBL, KYNU, LXN, STAP2, SLC16A4, CXCL11, TLR4, ABCA8, LPXN, TXNIP, TCIM, CD36, KCNJ15, LYPLA1,
FLRT3, BCL2A1, IKZF1, ADGRG6, MIR22HG, WNT5A, MT1F, MMD, QPCT, TFPI, PLOD2, SERPINB6, IL15, VNN1, MLPH, KMO, SLC4A4, TMEM47, MAP7, CPA3, ITGA3, DNAJB9, HAL, KAT2B, GREM1,
GULP1, LUM, CXCL10, PLXNC1, YME1L1, CD59, FYB1, BICC1, DYNLL1, QKI, CLEC7A, CHAC1, SURF1, APOBEC3G, MOCOS, DAXX, IDO1, CRHBP, ERAP2, ENO3, NVL, RNF128, MCTP1, HSPA6, DHDDS,
DHRS9, DIO1, PMEPA1, PTER, LMBRD1, NPY1R, SLC17A3, NAMPT, TFEC, NPTX1, DPYD, RND3, PLIN2, LTBP1, PPM1H, VEGFA, ARHGAP15, SIK1, ZBTB20, LPAR1, CTSK, TNFRSF17, CD86, AKT3, LRRC17,
TOB1, CXCL9, BASP1, ADAMTS1, MT1M, ITGA4, SAT1, ZBTB38, PPP2R3C, TSPAN13, APOL1, RAB21, CADM1, SLC38A2, ZEB2, GPNMB, PLAAT3, PYCARD, TNFAIP6, KLF9, OASL, CDCA4, TBX2, TM4SF20, NUP58,
RNF167, HSD17B2, AKR1B1, ADH1B, WIF1, CDH6, CKS2, PPBP, C1orf54, ECM1, DDX11, NANOG, CYBA, BAMBI, EFNB2, CLEC4A, HILPDA, KRT7, JAM2, MS4A1, MITF, EVI2A, GSTO1, SAMSN1, ACSM3,
ERMP1, SCG5, OPN3, VNN2, ABCC3, S100P, CYTIP, RASGRP1, SST, CLC, RPS5, CALB1, POSTN, AHR, BPHL, IL7R, PPP3CA, GZMA, ISG20, UCHL1, RIPK2, OGFRL1, PDCD4, PLPPR4, SIRT5,
TSPYL5, MT1G, FBP1, WARS1, TPCN1, CYP24A1, FKBP11, GUCY1A1, CCL22, ADAMDEC1, FXYD3, PDXK, LMCD1, GRAMD1C, HERPUD1, LCP1, INPP4B, KCNJ16, MSRB2, F2RL1, FCGR3B, CEP15, HGF, AQP1, UPK1B,
ETFA, CREBL2, LY75, GTPBP2, ANGPT1, NMB, GLYAT, HMGA1, TMEM14B, HSPA1A, ARHGAP29, SLAMF7, NRCAM, FTH1, UBR4, RGS1, RBL2, CLIC3, CSF2RB, ME1, TNIK, CREM, KDM5A, CNIH4, GRB7,
IL10RA, ANK3, ERCC1, LDAF1, CXCL5, TXNDC9, BID, DNAJC1, SDS, LASP1, RHOBTB1, GPR137B, ALDH8A1, SLC25A14, BBX, GTF3A, NOTCH2NLA, MRPS33, P2RY14, CST1, ICA1, HPGD, LBH, PPIE, NNMT

Gene list: HBA1
Link: https://ncbi.nlm.nih.gov/gene/3039
